# TRAPPC10

Organism: Homo sapiens
Source: Harmonizome dataset CM4AI KOLF21J CRISPRi Gene Perturbation Atlas
Set type: gene perturbation
Association: gene-gene perturbation associations by differential expression of gene A following perturbation of gene B
Measurement: gene expression by RNA-seq

trafficking protein particle complex 10. The protein encoded by this gene is a transmembrane protein found in the cis-Golgi complex. The encoded protein is part of the multisubunit transport protein particle (TRAPP) complex and may be involved in vesicular transport from the endoplasmic reticulum to the Golgi. Mutations in this gene could be responsible for the Unverricht-Lundborg type of progressive myoclonus epilepsy, or for autoimmune polyglandular disease type 1. [provided by RefSeq, Jul 2008] (NCBI Entrez Gene Database, 7109)

Increased expression (324):
ERICH5, JUNB, SPA17, NMUR1, XG, IRX4, EMILIN3, PCDHA11, ZNF841, CYP2B6, PIDD1, BMP5, WHAMM, KCNH4, ATP6V0A4, AQP4, NBPF10, FGF4, NEURL2, LMNTD2, TROAP, AKAP14, HHAT, ABCG2, CDH10,
TEP1, TMEM191C, KCNAB3, ATP6V1C2, LOC124904542, DRC1, ADAP2, GPR20, LRRC38, GBX1, CDC42EP5, ACTG1, FYB2, IL21R, MID2, PCDH9, BCL2L10, CYP11A1, NPAS2, NUDT18, PLK3, ARPIN, PPFIA2, HEXA, CHADL,
JOSD2, SLC6A3, IL11RA, CHODL, TNFRSF13C, CFL1, NDUFS6, TAS2R30, CPED1, SLC22A11, SYCP2, TMPRSS11E, LOC390937, CD274, RHOXF2, BPIFA2, TMIE, NXPE1, RHBDL2, FAM167B, VSTM2A, TAFA3, CCL5, TMEM171, AADACL4,
LRRC53, AIFM3, PAX7, SLC15A5, TAOK3, CACNA1I, ARHGAP36, RSPO1, FABP6, PKD1L2, DPEP1, ATXN7L2, ZNF500, ADAMTS9, AKR7L, GPR162, ATP11A, DUXA, NUDT1, IGFL2, CYTIP, SPINK6, TMEM176A, NXPH3, NDST3,
FOXA2, TINCR, INO80B, LOC107986837, EPOP, TSPOAP1, GGTA1, ODAD1, CIAO3, SQOR, PHF24, RIPOR1, PTH1R, GBP4, YIPF7, FKBPL, CAPN9, CAPN7, PNLIPRP1, INKA1, MARCHF10, DNAAF8, CATSPERQ, CIMIP4, CPNE8-AS1,
IRF2-DT, LINC02762, LOC122526780, MINDY4B, H3C3, CFAP276, GSTT4, CATSPERZ, DUSP29, ERFE, FLACC1, CCDC187, MYH6, BNC1, SIM1, SAMD10, AP3B1, GTSF1, UTS2, FOXI3, TBX5, RPL39L, HSPB6, HAPLN1, SIM2,
TMEM236, TMEM235, COL6A3, PEX12, AGT, TAS1R3, ASIC4, PCDHGC3, PDF, CEACAM8, SLC2A5, SLC2A7, MUSTN1, C1QTNF9B, PAPOLB, ASB2, TRABD, MFSD1, VSIG8, INSIG2, PARVG, HSH2D, ACE2, DAO, SEMA7A,
SIT1, TNR, FTH1, CDHR5, TIGD6, MAP3K19, BPIFB4, WFDC8, ST6GAL1, TADA1, CREG2, CLEC4G, IRGM, COX6A2, EMP1, EXTL1, DKKL1, ERICH3, PSORS1C1, RHBG, ACKR3, WDFY4, DBX2, TMIGD3, ACTR1A,
ALAD, CEACAM19, CMTM6, PLA2G4D, ZFP69B, EID2B, NPPA, CCL28, C2CD4D, C2CD4B, EEF1A1, LRRC25, ADAP1, INSL3, RBPJL, TMEM253, GPR150, GPR146, SPRYD3, PLA2G2C, KCNA2, DENND2D, ACSS1, SLC17A6, BHLHA15,
CFAP126, RAB27B, CYP2D6, PCDHGA7, APBB1IP, NUPR1, EVPLL, VWA3A, ANKS4B, SLC31A2, SIRPG, FGR, RBM24, FCRLB, CHCHD5, CRHBP, BCL2L15, GPHA2, ART1, ACAD10, SLC9C2, DENND6B, TSHZ1, RSPH1, MAS1,
TNFSF9, ABCA4, EVPL, SLC22A9, SPAG5, CLCF1, LHX1, TECTA, PANO1, NKD2, FAM161B, LGALS2, PTGS1, BMP2, FAM221B, TSC22D4, SFTPB, TNFRSF9, TDRD6, ZSCAN20, MS4A15, RGPD1, CR1, TTLL9, CCDC30,
LONRF2, FAM216B, CAMSAP2, PRDM16, ACRBP, ALG12, FRMPD2, TNMD, POU5F2, MSANTD3, PADI2, TEX38, A1CF, KCNE1, TMEM45B, ANKRD7, TMEM86A, TLCD2, FGF18, GCSAML, NRGN, PSD4, LKAAEAR1, CD3D, ALDH1A2,
POLH, RBP2, NRSN1, HNRNPH3, STK32C, BDP1, PLGLB1, GRM2, C1QL1, CERCAM, CFAP74, ZNF343, CHD1L, DYDC1, CXCL17, PAK5, DLX3, GRXCR2, SETD7, TRIT1, HPCA, VSTM4, KIF18A, NDUFS5

Decreased expression (163):
ITPKB NANOG SCX SMIM10L2B SYNGR3 DLL1 UBXN6 BRD1 GUCA1A GLDN CA10 SEZ6 ZNF736 PTPMT1 KIAA1328 DDX60 MAP3K14 GATM PSMD5 OMA1 PRPF6 LSG1 UROS FAM131B VPS8
TDRD5 ZSCAN22 ISM1 NXPH2 TNFAIP3 ANKRD23 IGF2BP3 SERPINA10 IFNAR1 SEMA6D SEPSECS CCDC85A ACCS FAM3A BICC1 CCDC141 TMEM198 NOL7 APLF NAGK RAB19 CORO1A CRB2 OGDHL TOR4A
ALG1L2 SORL1 ZNF687 TTC7A PDIK1L UBE2E2 ALOX5 METAP1 TMEM190 SLC1A4 SF3B1 YIPF2 HASPIN SEPTIN6 CATSPERE USF3 LOC107985101 CACNG2 SMCHD1 CDH6 SLC6A9 PDE6G PLEKHG4B STX12 RCOR1
GJA4 TMEM145 TIPARP MOSPD3 PTPRD TRIM68 FAM43B BICD1 AMPH S1PR3 SAXO6 ERLIN1 UBE2Q2 NDNF HSD17B3 PEBP4 DOCK10 KLF8 CCAR2 UBE3A LETM2 HDAC9 CMC1 GABRB1 PLAT
PHLDA2 ZNF540 RFX4 SNAPC5 CLDND1 P2RY11 B3GAT2 LPAR1 SMPD2 RNF175 ADAM17 GPC6 CALR LSAMP IP6K1 STRA6 SCUBE1 SPEF2 KDM2B ZNF33A MBTD1 CCDC157 MCOLN3 ICAM1 TMEM87B
TFCP2L1 STAG1 MDN1 FAM199X DEF6 RHOV CACUL1 CDKAL1 DGKG SCAI SPPL2A RAPGEFL1 ZNF691 NUDT19 DRG1 SPIN3 ZNF391 ZNF646 JMJD6 TTYH2 ARIH2 TAF9 MANBAL CDO1 RPRM
FAM47E LPAR4 DNAJB7 GALNT10 CLPSL2 SLITRK4 GAL3ST1 XPNPEP1 SELENOK COL4A5 DLGAP3 ITFG1 NUBPL
